Gene set: BRD-K93645900_-666_MCF7_24.0_h_10.0_um
Species: Homo sapiens
Database: Harmonizome dataset LINCS L1000 CMAP Signatures of Differentially Expressed Genes for Small Molecules
Set type: small molecule perturbation
Association: gene-small molecule associations by differential expression of gene following small molecule perturbation
Measurement: gene expression by L1000 assay

Increased expression (12):
1060P11.3 ATP6V1D CD58 CHST15 CTSS EVI2A EXT1 F2RL1 H2BC8 MYB UBE2A VCAM1

Decreased expression (6):
- TENT5A (terminal nucleotidyltransferase 5A)
- CYP4B1 (cytochrome P450 family 4 subfamily B member 1)
- PIK3R1 (phosphoinositide-3-kinase regulatory subunit 1)
- ETV5 (ETS variant transcription factor 5)
- CDK6 (cyclin dependent kinase 6)
- LOX (lysyl oxidase)
